FOXA2 (DataSet_03_439)
Homo sapiens, KnockTF

Method: differential expression after knockdown or knockout of a transcription factor or cofactor; direction is not given

Most changed genes, in the source's order (500):
RASAL3, UCN3, PEG3, SDS, RGS13, C11orf86, TKTL1, FUT6, CACNA1G, JPH4, ADAMTS14, ANGPTL7, SIM1, ONECUT3, MGP, SLC9A3, TRIM60, CYP7A1, NKX2-8, REN, SPARCL1, GPR101, CPN2, ABCG5, GABRP,
ASB4, CHI3L1, ANGPTL1, RGPD2, CD22, OPN1LW, C7, SLFN13, GLYAT, WFIKKN2, PI15, TLX3, KRT9, FGF14, ELN, SLC22A6, ADH4, PGLYRP2, HMX1, NRIP2, DPEP3, KCNB1, LRRC15, SPINK9, ALX4,
PPP1R1B, GCGR, PRG4, SLC6A3, ATP12A, AGXT, TFAP2B, GIMAP7, LEFTY1, EPHA5, TRIM50, CHRNA4, FETUB, GRIK3, HAL, DLX2, EPB42, CELA3B, UTS2R, PTGS1, IFI44L, SPIB, SDR16C5, TCF24, MYBPC3,
LGR6, ITIH3, UNC5D, SERPINB3, GALNT9, C5orf52, APOA5, TYROBP, HR, KCNA5, SPANXN3, OR52K1, ABCA17P, SYNPR, LEFTY2, CFH, BIRC7, MAG, SRXN1, PRODH2, SLC34A1, CNTNAP5, MYH4, CYSLTR1, HSPA7,
LRTM2, PENK, MYH6, PTGFR, AQP8, KLK7, KIF19, CEACAM18, SLC22A7, CRB1, KCNMB1, GABBR2, LIPC, SLC6A12, ACTRT2, PGA5, GSTM5, CAMK1G, COLEC11, CHRNB3, FAM181B, COL22A1, SRGN, NFIX, ATP2B2,
EPHA8, A1BG, GNGT2, CACNG6, SIGLEC9, F13B, GRIA1, AKAP4, ACTA1, P4HA3, SHOX2, SLAMF7, TNFSF8, NKX2-3, TEX101, SCGB3A1, RTP3, MIR200A, GNAT3, PLSCR5, SERPINE3, NEU4, NODAL, EBF1, SLC22A8,
ONECUT2, GOLGA7B, FMO3, RBP2, SIGLEC11, PRKCB, EVX1, GSC, CMTM5, DMRT2, TMEM26, EMX2OS, MMP10, PRRT4, KRT23, FABP2, IFI44, PF4, HBD, CYP26A1, ACSL5, ELAVL4, SPP1, CORO1A, SERPINB13,
COL8A2, TRPC7, LSP1, NLRP12, CYP4F22, VSTM2B, DLX6-AS1, TMEM114, INMT, OTX2, NPY5R, HOXD1, TMEM61, CST2, ISM2, GRIK1, CBLN1, ST8SIA6, DNAH8, SLITRK6, SERPINA5, NUP62CL, DLX5, NRGN, ST8SIA3,
CLDN5, PNMT, CHL1, TYRP1, WNT16, RIMBP2, CETP, CHIT1, DNAJC5B, GJD2, CTRC, SCGB3A2, SLFN11, GPR148, NEUROG1, LRRC70, HOXA10, CCL3, CADPS, SCN2A, APOA4, AHSG, SORCS2, ARTN, NR1H4,
AHNAK2, TBX2, PLEKHG4B, FAP, HAND1, SLC38A3, ASS1, TNFRSF8, MLXIPL, TAS2R1, PRND, STMN2, CFI, NPY, AQP2, NR2E1, TCEAL2, DRD4, SECTM1, PTPN7, NKX2-4, AADACL3, EXOC3L2, MYH15, PCK1,
GMFG, TMEM158, FAIM2, CHST1, LRRC38, KCNF1, PAX2, HS3ST2, MC3R, ART1, HSD17B3, GPR32, CD96, ALX3, CXCL13, BSND, ACTBL2, SLITRK1, EYS, HOXC6, RORB, GGTA1, IL31, FAM99B, GIMAP1,
HAR1A, KHDC1L, MIR548D1, FAM106C, TFPI2, PNOC, PRR16, GJA4, MMP12, BCL2A1, STAR, MS4A10, FSD1, HAO2, DTX1, IKZF3, GYPE, ENPP3, FMO2, MYF6, PAX8, HSF5, TPPP2, SLC2A7, SIGLEC16,
PMCH, HHEX, CACNA2D4, PDX1, TUBB1, PDYN, FAM86B2, SYT12, PODN, C12orf42, COL15A1, PKHD1L1, MMP25, PLA1A, SLIT1, ST8SIA5, NRXN2, TNFRSF14, DCX, MFAP4, GLP1R, CD300A, ART3, FGF19, SLC13A5,
TBX15, FRMD1, FOSL1, FXYD6, HLA-DOA, RGS8, TAC1, DLK1, CYP4F24P, ADH1A, RGS1, PLA2G3, BPI, GATA1, ZP2, PIK3CG, PTGER2, PGLYRP3, DCST1, RHO, HTR3A, KCNK9, VGLL2, GYPA, OR2T8,
TH, BTLA, TTC24, MIR298, GPR142, VAT1L, FAM124B, ADRA2A, ABCG8, SORCS3, RGS16, CHST6, CES1, LEAP2, MORC1, CYP8B1, GPR141, HSD3B2, DHRS9, HOXC4, OCA2, BHLHE22, KCNV1, NKX2-5, XAGE2,
GRM8, ESM1, DOK5, KRT16P3, DPP6, DCLK3, SULT1A2, GPR176, CALB2, C11orf21, GJB6, GIMAP4, PSKH2, ASB17, RFTN2, TSHR, DCAF8L2, LILRB3, RPLP0P2, OR10G4, MSMB, XIRP1, CPNE7, XKR5, MYCT1,
HMSD, UPK3B, GRIA2, PTGES, WT1, CD79A, TRIM54, RIPPLY1, ADAMTS20, NETO1, AFM, OAS1, TMEM119, RHBG, ACSM2B, HOXB8, IZUMO1, PCDH15, CGB8, SP140, KCND2, ADAMTSL1, DNASE1L3, FSTL5, FTCD,
COMP, GABRA4, TM4SF20, IRX1, C3, GAP43, SLC5A1, SPTB, EPHA7, AGT, MST1, PTX3, P2RX6, ABCG1, SLC4A1, LCP2, IL12RB2, LHX5, CPNE6, HRH3, POU2AF1, CLEC2B, VGF, GNAT2, EGR4,
MYOM3, NXF3, KCNJ1, CD8A, PTGER1, MC4R, KLK11, SIGLEC7, RSPO1, DNAJB7, PATE2, SIGLEC15, SAMD13, BTNL2, CLEC6A, MIR558, MIR567, TMEM233, TCAM1P, MIR631, AMBP, PAPPA, CNTN6, EPCIP, ROS1,
ITIH1, SPATA22, TUBAL3, ENPP7, MEOX1, HRCT1, TROAP, SLC6A13, CDA, ATP8B3, HPCAL4, FAM163B, APOC3, FADS6, DMRT1, CCDC83, CXCL3, CCDC158, COL6A5, GP5, OR10H1, MRC1, CST1, MBOAT4, CIITA
